# Cardiolipin Governs Thermogenic Mitochondria GSE110297 1

Organism: Mus musculus
Source: Enrichr library RNAseq Automatic GEO Signatures Mouse
Set type: genes differentially expressed between conditions of a GEO RNA-seq study

Up-regulated or higher (250):
Maoa Csf2rb Unc93b1 Col5a1 Atp2a3 Col6a3 Plxnb2 Lpar1 Lilrb4b St6galnac4 Prcp Ppp1r15a Gpat3 Cd68 Phgdh Sdc1 Gdf10 Col1a1 Emp1 Trp53 Ahnak2 Adam23 Stbd1 Mcl1 Hsp90b1
Septin11 Cd84 Dcn Plekho1 Ssc5d Slco2a1 Lmo2 Slc12a4 A530064D06RIK Fes Nnmt Map4 Aldh18a1 Map1b Mfge8 Anpep App Dlx3 Agap1 Wars1 Npm1 Cd9 Slc11a1 Klf6 Kirrel1
Lhfpl2 Trib3 Nid2 Niban2 Ctsa Dab2 Coro6 Jpt1 Syk Msn Pam Nceh1 Sncg Sirpa Tns3 Tyrobp Entpd1 Fblim1 Fgf10 Ckap4 Nhsl3 Ehd4 Ctss Vat1 Slc7a5
Cavin3 Cpt1a Sh3bgrl3 Gas2l3 Atp5if1 Lgmn Prrx1 Tcirg1 Ctsh Rcc2 Cd63 Lgals3 Col6a2 Armcx3 Il1r1 Lum Nars1 Egfr Col6a1 Plscr2 Arhgap25 Ppic Sat1 Serpinf1 Ddr2
Rnd3 Ucp2 Osmr Col18a1 Actn1 Slc7a1 Tagln2 Slc37a2 Gpnmb Grn Lig1 Soat1 Frmd4b Nek6 E2f1 Ddit3 Dlg2 Filip1l Pcolce Jpt2 Litaf Lama1 Cyba Prdm15 Ptma
Flna Sqstm1 Tmem106a Baiap2 Pla2g2e Cpxm1 Fstl1 Pck2 Fcer1g Cyp4b1 Gm10275 Pou3f1 Igfbp4 Sh3pxd2b Igfbp7 Gsdme Fads3 Gpr137b Nnat Pvr Sned1 Erlin1 Psat1 Hspa5 Gpc1
Anxa3 Arhgef2 Crip1 Myc Selenon Slc7a8 Fxyd5 Pdlim1 Mmp14 Pltp Ppp1r18 Qsox1 Edem1 Zyx Ero1a Ccnd2 Rhbdd1 Prr32 Npc1 Mapk6 Anxa1 Dnm1 Trem2 Plcl2 Slc25a24
Timp2 Igsf10 Ctsl Raet1d Rab31 Stambpl1 Mmp12 Plvap Fkbp10 Cyb5r1 Gab2 Krtcap2 Capg Srgap1 Tuba1a Far1 Reep6 Niban1 Adam15 Cerk Lrrfip1 Gnl3 Grb10 Tpcn2 Htra1
Col3a1 Col16a1 Serpinb6a Fcgr2b Axl Cmtm3 Septin8 Pacc1 Col5a2 Tnfrsf12a Mpeg1 Ywhaz Pld3 Cmip Tubb2a Dpt Cx3cl1 Nid1 Eif1a Eprs1 Crip2 Sec24d Atf3 Dmrt2 Tnfaip2
Palld Mreg Nin Gm11868 Bmp1 Cd34 Evl Ptgfrn Mmp28 Pirb Slit1 S100a6 Plekhm2 Arhgap33 Postn Got1 Bgn Cd300a Enpep C9orf72 Ifrd1 Col1a2 Mthfd2 Cdkn1a Kcnq4

Down-regulated or lower (250):
Cd59b, Cpt2, Ahcyl1, Snx10, Ndufa1, Osgepl1, Gatd3a, Eci2, Suclg2, Fh1, Acad10, Gys1, Ttc38, Nadk2, Pccb, Gatad1, Ntrk2, Sirt5, Acadsb, Iah1, Svip, Abcb8, Nudt13, Gstk1, Zfp532,
Tmem243, Gnpat, Mpc2, Pdpr, mt-Cytb, Mtg2, Tkt, Chpt1, Mettl26, Nipsnap1, Gm45038, Pgap4, Ltbp2, Aspg, L2hgdh, Ndn, Acad12, Coq9, Taco1, C8g, Prelp, Immp2l, Gys2, Lypla1, Acsm3,
Erlin2, Prkaca, Hsd17b8, Cntnap1, Gbe1, Gsta4, Ndufaf7, Adissp, Pitpnm2, Crls1, Gale, Mpc1, Fbp2, Ppp2r5a, Ces1d, Tlcd1, Zfand1, Gpd1, Hlf, Taldo1, Dhrs4, Foxred1, Smim19, Coq10a, Nol3,
Maob, Mrpl50, Sox6, Afg1l, Acot11, Ldhd, Stxbp2, Proca1, Gm11410, Tmem94, Coq6, Aco1, Cmtm4, Nat8l, Uck1, Dhrs7, Ndufb5, Slc30a9, Camsap3, Ca11, Ppp1r3b, Cgrrf1, Tmem70, 4833439L19Rik, Chdh,
Phka2, Rcbtb2, Pm20d1, Acacb, Acbd5, Cad, Mrpl2, Mmut, Prxl2c, Uqcc1, Abcd4, Mto1, Flot2, Kcnb1, Decr2, Ucp3, Pex6, Tmem50b, Gstm4, Elmod3, Stat5a, Ppip5k1, Mccc2, Cnst, Paqr9,
Sardh, Pygl, Lrrc24, Mrpl16, Hsd3b7, Acss3, Supv3l1, Eci3, Pdcd4, Dlat, Oxsm, Kctd1, Dbi, Eno1, TAZ, Adk, Ptgr3, Tmem186, Ccdc62, Fbxo44, Arhgef40, Hmgcl, Rtn4ip1, Nampt, Fnta,
Me3, Ganc, Pex3, Suox, Srr, Mlxipl, Mtss1, Ubxn2a, Pald1, Ccdc69, Sdr39u1, Mpv17, Hyal1, Aldh6a1, Pkn1, Cisd1, Pts, Dpyd, Cfap68, Cpped1, Rab6b, Acsf3, Gm13341, Sfxn5, Orm3,
Dnajc28, Tef, Apoc1, Nmt2, mt-Co3, Hsd17b10, Acat1, Echdc3, Mrpl39, Ndufv1, Lurap1, Cbr4, Pdk1, Csad, Nit2, Gcdh, Aldh9a1, C1rl, Dnhd1, Septin9, Parm1, Akt2, Myo5c, Iars2, Nudt7,
Arhgef9, BC025920, Atat1, Glul, Sec31b, Echs1, Cpn2, Acss1, Zfp982, Urod, Per3, Nrg4, Naprt, Acad11, Mtus1, Kyat3, Eif4e3, Slc22a3, Entpd5, Hnmt, Pcca, Acad8, Miga2, Etfdh, Vegfb,
Gpx8, Dusp28, Nt5dc1, Sec14l4, Tfb2m, Pdha1, Mpzl2, Akap7, Fam149b, Grhpr, Bcs1l, C1qtnf12, Lrba, Zmat1, Gpd2, Opa1, Fbxo9, Orai3, Acat2, Gm13340, Ccr10, Tmt1a, Ntrk3, Cdk5, Abcb10

Study: GSE110297
